# AA-94-TU18_1uM

Organism: Homo sapiens
Source: Harmonizome dataset NIBR DRUG-seq U2OS MoA Box Gene Expression Profiles
Set type: drug perturbation
Association: gene-drug perturbation associations by differential expression of gene following drug perturbation
Measurement: gene expression by RNA-seq

Dose=1uM (Novartis)

Increased expression (6):
- POLR2L (RNA polymerase II, I and III subunit L)
- SPATA19 (spermatogenesis associated 19)
- ARF6 (ARF GTPase 6)
- RPL18A (ribosomal protein L18a)
- EEF1D (eukaryotic translation elongation factor 1 delta)
- TBCB (tubulin folding cofactor B)

Decreased expression (1):
- S100PBP (S100P binding protein)
